Organism: Mus musculus (genes given as human orthologs)
Source: Harmonizome dataset RummaGEO Gene Perturbation Signatures
Set type: gene perturbation
Association: gene-gene perturbation associations by differential expression of genes across RNA-seq samples from NCBI GEO
Measurement: gene expression by RNA-seq

Increased expression (1139):
AAMDC, ABAT, ABCA2, ABCC3, ABCC5, ABHD17C, ABR, ABRACL, ACE, ACLY, ACOT7, ACP1, ACRBP, ACSL4, ACSS3, ACTG1, ACVR1, ACVR1B, ACYP2, ADA, ADAMTS9, ADAR, ADD3, ADGRD1, ADGRE5,
ADGRG1, ADH5, ADI1, ADIG, ADPGK, ADTRP, AFAP1L2, AGPAT3, AGTPBP1, AHI1, AHNAK, AK4, AKAP12, AKAP4, AKAP8, AKAP8L, AKT3, AKTIP, ALCAM, ALDH18A1, ALDOA, ALK, ALOXE3, ALPL, AMT,
ANKDD1A, ANKEF1, ANKFN1, ANKRD10, ANKRD13B, ANKRD16, ANKRD24, ANKRD27, ANKRD6, ANKZF1, ANO1, ANXA13, ANXA3, ANXA4, ANXA6, AP1S2, AP1S3, AP3B2, APBB1, APOBR, ARAF, ARG2, ARGLU1, ARHGAP12, ARHGEF10L,
ARHGEF28, ARHGEF9, ARID4B, ARL13A, ARL4A, ARL8A, ARNT2, ARSA, ARVCF, ASB11, ASIC2, ASPH, ASXL1, ATAD5, ATAT1, ATP11A, ATP1A4, ATP2A2, ATP2B3, ATP2B4, ATP4A, ATP6V0E2, ATP6V1B1, ATP9B, ATXN2L,
AVPR1A, AXIN2, B4GALT1, BAG2, BAIAP2, BAMBI, BBS9, BCL7A, BCL9L, BDH1, BEX2, BEX4, BLMH, BLNK, BMF, BMPR1B, BNIP3, BORA, BRSK2, BRWD1, BSN, BSPH1, BTG3, C10orf62, C14orf93,
C16orf86, C1QTNF12, C1QTNF5, C1S, C3orf52, C4orf33, C5orf34, C7orf57, C8orf74, C9orf152, CA12, CABLES2, CABYR, CACNA1A, CACNB4, CAGE1, CAMKK1, CAMTA1, CAND2, CAPN15, CAPN2, CARD19, CATSPERG, CC2D2A, CCDC136,
CCDC159, CCDC179, CCDC183, CCDC187, CCDC25, CCDC33, CCDC92B, CCNL2, CD1D, CD24, CD300A, CD81, CDH16, CDH17, CDHR5, CDIN1, CDK20, CDK5, CDK6, CDKN1A, CDKN1C, CELF4, CELSR2, CENPB, CEP120,
CEP126, CEP15, CEP192, CEP70, CEP97, CES5A, CFAP161, CFAP20DC, CFAP53, CFI, CGNL1, CHD7, CHDH, CHKA, CHKB, CHPF, CHRDL2, CIMIP3, CITED1, CKAP4, CKB, CLASRP, CLCN5, CLDN18, CLDN8,
CLK1, CLK2, CLK4, CLMN, CLU, CMC4, CNBD1, CNDP2, CNTN3, COBL, COBLL1, COLGALT1, COMMD4, COMT, CORO2B, COX17, CPM, CPSF3, CRACDL, CRISP2, CROCC, CRYBA2, CRYL1, CTDSP2, CTNNAL1,
CTPS2, CTSL, CUL9, CX3CL1, CXorf65, CYP39A1, CYSTM1, DAB2, DAPK1, DBX2, DCP1A, DCST2, DCXR, DDAH2, DDB2, DDC, DDHD1, DDIT4, DDR1, DDX17, DDX5, DEGS1, DENND11, DENND6B, DEPDC7,
DEXI, DGAT2, DGKD, DGKE, DGKQ, DHDH, DHRS1, DHRS7, DICER1, DNASE1L2, DNHD1, DOCK9, DOT1L, DPP4, DSC2, DTX3L, DYNC2H1, DYSF, E4F1, ECHDC2, ECM1, EDDM3B, EDN1, EFHD2, EFNA3,
EGF, EHF, EHHADH, EIF1AX, EIF3E, EIF3F, EIF4B, ELF3, ELF5, ELOVL2, EME2, EML5, EML6, EMP2, ENAH, ENDOD1, ENO3, ENPP1, ENPP4, ENPP5, ENTPD2, ENTPD7, ENTREP2, EPB41, EPB41L1,
EPHB3, EPHB6, EPHX1, ERBB2, ERC2, ERCC6, ERLIN1, ESPN, ESRRB, ESRRG, EWSR1, EXOC1, EXOC3L4, EXPH5, EXTL1, FA2H, FADS3, FAIM2, FAM168B, FAM171A1, FAM193B, FAM3C, FANCA, FAR1, FAR2,
FARP1, FAT2, FBRSL1, FBXO44, FECH, FEV, FGFR2, FGFR3, FGGY, FHIP2A, FHIT, FHL1, FHOD1, FHOD3, FLCN, FNBP1, FNBP4, FNDC1, FOCAD, FOLR1, FOSL2, FOXI1, FPGS, FRAS1, FRMD4A,
FRMPD4, FRS2, FSD1L, FTL, FTSJ1, FUS, FUT1, GAA, GAB1, GABRB1, GAD1, GADD45G, GAL3ST4, GALK2, GALNT12, GALNT18, GALNT7, GALNT9, GAMT, GANC, GAPDH, GAPDHS, GARIN1A, GC, GCA,
GCNT1, GDPD4, GFPT2, GFRA4, GGA3, GGACT, GGT1, GIGYF1, GIMD1, GJC3, GLB1L, GLDN, GLT1D1, GLUL, GM2A, GMNN, GNAO1, GNG2, GNG4, GNL3, GPAM, GPC4, GPCPD1, GPM6B, GPN3,
GPR137B, GPR153, GPR26, GPRASP1, GPRASP2, GPX3, GRIK5, GRIP1, GSG1, GUCD1, GUF1, GUK1, GUSB, H3-3B, HCN4, HDAC11, HDAC6, HDAC7, HIF3A, HIVEP1, HMGB3, HNRNPA1, HNRNPA2B1, HNRNPD, HNRNPDL,
HNRNPH1, HOPX, HOXB4, HOXD3, HPDL, HPS1, HR, HSCB, HSF2, HSF5, HSPA1A, HSPA8, HYLS1, IDH2, IDO1, IDO2, IDUA, IFNLR1, IFT172, IKZF2, IL17RB, IL1R1, IL2, IL6R, INAVA,
INF2, INKA2, INMT, INSRR, INTS4, IP6K2, IPO8, IQCE, IQSEC1, IRAK1, IRF2BP2, IRF7, IRF9, IRX1, IRX2, ISG20, ISOC1, ISOC2, IST1, ITGA11, ITGB4, ITPRIPL1, IVD, IZUMO4, JPH1,
KCNA1, KCNC2, KCNC3, KCNC4, KCND1, KCNH1, KCNH2, KCNH4, KCNH7, KCNIP3, KCNIP4, KCNQ1, KCNT1, KDM3A, KHDC4, KHDRBS1, KIAA0513, KIAA0586, KIAA1217, KIAA1614, KIF21B, KIF3A, KIF5A, KIFC2, KLHDC3,
KLHDC7A, KLHL23, KLHL5, KMT2B, KMT5C, KRABD3, KRT19, LAMA1, LAMA5, LCA5L, LCN12, LCN6, LDHA, LDHD, LEAP2, LENG8, LGI1, LHPP, LHX8, LIMA1, LIPG, LPIN1, LRCOL1, LRIF1, LRIG1,
LRP8, LRRC34, LRRC75B, LRRC8B, LRRC8C, LRRC9, LRRIQ4, LSM6, LTBP3, LUC7L, LUC7L3, LY6D, LYPD5, MAFG, MAGED1, MAL2, MAP1B, MAP3K1, MAP3K13, MAP3K2, MAP3K6, MAPRE2, MAPT, MARCHF10, MAT2A,
MBD1, MBD6, MBNL2, MBP, MCF2, MCOLN1, MDGA1, MDM4, MEGF6, MELTF, MESP2, METTL25B, MFAP3L, MFRP, MFSD1, MGLL, MGST3, MIA, MICAL3, MID1IP1, MIF, MIIP, MLH1, MLH3, MLXIPL,
MORC4, MOSPD1, MPHOSPH9, MPI, MPIG6B, MPP3, MPP7, MPRIP, MRPL9, MT3, MTA3, MTCP1, MTERF3, MTHFD1L, MTHFD2, MTHFR, MTHFSD, MTTP, MTURN, MTUS1, MTX3, MUC13, MUC15, MUC2, MUC20,
MUC5B, MVP, MXD1, MYCBP2, MYCBPAP, MYCL, MYCN, MYH13, MYH7B, MYO15B, MYO1B, MYO1D, MYO6, MYOM1, MYOZ2, NAGA, NAGS, NAMPT, NAP1L1, NAPEPLD, NAV1, NCALD, NCKIPSD, NCSTN, NDRG1,
NDRG2, NDST2, NDUFA12, NEDD4L, NEDD9, NET1, NEURL4, NFE2L3, NFIX, NFKBIZ, NHP2, NINJ1, NIPAL1, NKTR, NLGN2, NLRP10, NME4, NMRK1, NOCT, NOL4L, NOP14, NOTCH3, NOVA2, NPAS2, NPHP3,
NR4A2, NR6A1, NSF, NT5C1B, NTSR2, NUAK2, NUDT19, NUP210, NXF1, NXF3, NXPE2, NXPE3, NXPE4, NYAP1, OAS3, OAT, OAZ3, OBSL1, ODF2L, OGDHL, OGT, ONECUT2, OOSP1, OPLAH, OR1I1,
OSBPL7, OTULINL, P2RX2, P2RY2, PABPC1, PABPN1, PACSIN1, PADI2, PAK1IP1, PALS1, PAN2, PAOX, PAQR4, PARM1, PARP1, PARP10, PATE4, PAX2, PAXBP1, PBXIP1, PCDH1, PCF11, PCNX4, PDE1A, PDE4A,
PDE7A, PDE7B, PDGFB, PDK2, PDLIM1, PDZK1, PDZK1IP1, PEBP1, PFKFB2, PFKFB3, PFKL, PGAM1, PGAP2, PGAP6, PGF, PGLYRP2, PHF20, PHGDH, PHRF1, PIGC, PIGQ, PIK3C2A, PIK3C2G, PIM1, PIP4P2,
PIRT, PISD, PJA1, PKD1L1, PKDREJ, PKHD1, PKIB, PKM, PLA2G4F, PLA2R1, PLAC8, PLCD1, PLCD3, PLEC, PLEKHA6, PLEKHD1, PLEKHF1, PLEKHH1, PLPBP, PLS3, PLTP, PLXDC1, PLXNA3, PMM2, PNISR,
PNKD, PNN, POMT1, PPARGC1A, PPCDC, PPID, PPIL4, PPL, PPM1E, PPP1R3E, PRAG1, PRELID2, PREX1, PREX2, PRKAA2, PRKAG2, PRKCD, PRKDC, PRLR, PRM2, PRMT2IP, PRODH, PROM1, PROM2, PRPF39,
PRR22, PRR35, PRRG3, PRXL2A, PRXL2B, PSAP, PSD, PSD2, PSME2, PSTPIP1, PTBP2, PTCD3, PTGS1, PTPRO, PTPRU, PTTG1, PXN, PYROXD2, QSOX2, RAB11FIP3, RAB11FIP4, RAB14, RAB15, RAB44, RAB6B,
RAD51C, RAD9B, RALGDS, RALGPS2, RARG, RARRES1, RASGEF1B, RASL11B, RASSF4, RASSF8, RBBP8, RBIS, RBM26, RBM5, RC3H2, REC8, RENBP, REPS1, RERG, RETSAT, RGL2, RGN, RGS11, RGS9, RGS9BP,
RGSL1, RHBDL1, RHCG, RHPN2, RIN2, RNASE13, RNASE6, RNASEH2C, RNF130, RNF149, RNF152, RNF207, RNF31, RNPC3, RNPEP, RNPS1, ROBO2, RORC, RPGRIP1L, RPL21, RPL29, RPRD1A, RPRML, RPS18, RPS3A,
RPS7, RPSA, RSRP1, RTL6, RTRAF, RYR3, S1PR3, SACK1E, SAFB2, SAMD3, SBF1, SBSN, SCAMP2, SCG5, SCML4, SCT, SCYL1, SDS, SEC14L2, SEMA3C, SEMA3G, SEMA4B, SEMA5B, SERINC5, SFI1,
SFPQ, SFSWAP, SFT2D2, SFXN2, SFXN3, SGK3, SH2D7, SH3D19, SH3YL1, SHFL, SHH, SHISA2, SHTN1, SIAE, SIDT2, SIK1, SLA2, SLC12A9, SLC14A2, SLC15A1, SLC16A10, SLC16A3, SLC19A2, SLC1A5, SLC22A5,
SLC25A22, SLC25A27, SLC29A3, SLC2A1, SLC2A10, SLC2A5, SLC30A2, SLC30A3, SLC31A2, SLC34A2, SLC35G2, SLC37A1, SLC37A4, SLC38A5, SLC39A14, SLC44A3, SLC49A3, SLC6A15, SLC6A18, SLC7A2, SLC7A6, SLC7A6OS, SLC7A7, SLF2, SMC5,
SMIM24, SMPDL3B, SMTNL2, SNAPIN, SNRNP200, SNRNP48, SNRNP70, SNX10, SOAT1, SORD, SORL1, SPACA6, SPATA6, SPATS1, SPDEF, SPEM1, SPINK5, SPINK8, SPMIP10, SPMIP11, SPOCK1, SPSB1, SPTLC3, SPTSSB, SPZ1,
SRSF10, SRSF11, SRSF2, SRSF5, SRSF6, SRSF7, SRXN1, SS18L1, SSH3, STAG3, STAP1, STAP2, STAR, STAT5A, STK11IP, STK32C, STPG2, STRA6, STX3, STXBP6, STYXL2, SUCO, SULT4A1, SUPT20H, SYNM,
SYT2, TAF1A, TAF1D, TAFAZZIN, TAGLN2, TARDBP, TBX3, TCEANC2, TCHH, TCP11, TCP11L1, TDRD1, TECTB, TEKTIP1, TENT5D, TESK1, TFAP2B, TFAP2C, TFCP2L1, TFE3, TGFA, TGFBR1, TGIF1, TGM1, THOC2,
TIA1, TIMM21, TIMP1, TJP3, TKT, TM4SF4, TM7SF3, TMC5, TMC7, TMCO6, TMED4, TMEM100, TMEM102, TMEM117, TMEM198, TMEM217B, TMEM220, TMEM229B, TMEM238L, TMEM260, TMEM61, TMEM63B, TMOD1, TMTC4, TNIK,
TNPO1, TNS3, TOB2, TOX3, TP53BP1, TPM1, TPM3, TPM4, TRA2A, TRAFD1, TRANK1, TRAPPC14, TRAPPC9, TRIB2, TRIM47, TRMT1, TRMT2B, TRMT61A, TRNP1, TSC22D1, TSC22D4, TSPAN1, TSPYL2, TSPYL4, TSTD2,
TTC14, TTYH3, TUBGCP3, TUT4, TXNDC16, TXNDC8, UBA7, UBQLN4, UBQLNL, ULK3, UNC5A, UROC1, USP11, USP19, USP2, USP20, USP3, USP40, VASH2, VEZT, VILL, VOPP1, VPS18, VPS35L, VSIG1,
VSIG10, VSTM5, VWA2, WASHC2C, WBP1L, WDR19, WDR31, WDR59, WDR91, WEE2, WFDC11, WFDC13, WFDC3, WFDC8, WFDC9, WHR1, WNK2, WNK4, WNT3A, WSB1, WWC1, XDH, XKRX, XPO1, YBX2,
YPEL3, ZBTB12, ZBTB18, ZBTB34, ZBTB37, ZBTB39, ZBTB43, ZC2HC1A, ZC2HC1C, ZC3H12D, ZC3HAV1, ZCCHC7, ZDHHC13, ZDHHC17, ZDHHC8, ZFAND1, ZFAND5, ZFP2, ZFYVE19, ZGPAT, ZKSCAN7, ZKSCAN8, ZMYM3, ZMYM6, ZMYND8,
ZNF277, ZNF326, ZNF329, ZNF354C, ZNF395, ZNF436, ZNF454, ZNF503, ZNF648, ZNF672, ZNF692, ZNFX1, ZRANB2, ZSWIM8

Decreased expression (487):
ABCB9, ABCC4, ABCG1, ABL2, ACAP1, ACBD3, ACSL3, ACSL6, ACSM3, ACTG2, ACTR1B, ADAM7, ADGRG2, ADGRL1, AFAP1L1, AKR1A1, ALAD, AMOT, ANXA1, ANXA5, APBB2, APOC1, ARCN1, ARFGAP3, ARFGEF3,
ARHGAP33, ARHGAP9, ARHGEF12, ARMCX3, ARPC1B, ARPC2, ARPC5L, ARRB2, ASB1, ASB18, ATF6, ATG4A, ATG5, ATP10B, ATP13A4, ATP5PF, ATP9A, ATXN1, AZIN1, BAG3, BCL2L13, BCL2L15, BMP7, BPI, BSG,
BSPRY, BTBD9, C14orf180, C16orf54, C2orf72, C3orf70, CA5B, CACNB1, CALM1, CAPG, CAPN5, CBFB, CBLC, CCL21, CCND1, CCND3, CD34, CD9, CDC14B, CDC42EP4, CEBPA, CEBPB, CENPO, CEP250, CERS2,
CFTR, CGGBP1, CHN2, CITED4, CLDN14, CLEC14A, CLEC7A, CNOT12, COG4, COX15, CPEB1, CPT1A, CPXM2, CRACR2B, CRADD, CREB5, CRIP2, CROT, CST11, CST8, CTNNA1, CTNNB1, CTSA, CTTNBP2, CXXC5,
CYB5R5, CYBB, DBI, DCBLD1, DDIT4L, DEFB113, DEFB128, DEFB130B, DENND5A, DERL3, DGKI, DHCR7, DIAPH1, DNAJA3, DNAJB5, DNAJC3, DNAJC5, DOCK4, DOK1, DPY19L4, DUSP4, DUSP5, DUSP6, DYNC1LI2, DYNLL1,
ECHDC1, ECHDC3, EEIG2, EIF2AK3, ELL3, ELMO2, ELOVL1, ELOVL3, ELOVL6, EMID1, ENG, ENPP2, ENSA, EPCIP, EPM2A, EPN2, ERF, ERO1B, ESM1, ETV4, ETV5, EZR, FAH, FAM168A, FAM171A2,
FAM20B, FBXO33, FCMR, FGA, FIG4, FIGN, FKBP1A, FLOT1, FMNL3, FSD2, FUT8, GABARAPL1, GABRR1, GALNT10, GALNT2, GALNT4, GAS2L3, GATM, GCK, GCN1, GCNT4, GCSH, GDAP2, GGT7, GJA1,
GLB1L2, GLTP, GMPPB, GNA13, GNB1, GNE, GNPTG, GOLPH3L, GOPC, GPC6, GRAMD1B, GRAMD4, GRK2, H6PD, HACD3, HADHB, HBEGF, HDAC2, HDHD3, HECTD2, HGFAC, HIP1R, HIVEP3, HLA-DMB, HM13,
HMOX2, HNF4G, HSPA13, HVCN1, IGF1R, IL10RB, IL4R, ILF2, INHBB, INPP5D, IPMK, IQGAP3, JAML, KANK1, KCNF1, KCTD1, KCTD17, KDM7A, KIAA0408, KIAA1191, KIAA1549, KIAA1755, KIF21A, KIZ, KLF3,
KLHDC2, KRT23, LASP1, LBH, LCN10, LCN2, LEF1, LETM1, LGALSL, LHX4, LIPI, LITAF, LOC728392, LONP2, LPIN3, LRATD1, LY6G5B, LY6G5C, MAP4, MAP7D1, MCM5, MDFIC, MEOX1, MFGE8, MFSD2A,
MGAT2, MINPP1, MLEC, MMP13, MOGS, MPPE1, MROH2A, MRPL37, MRPS6, MSRB3, MTARC2, MTCH1, MTDH, MTSS1, MYH9, MYO5B, MYO7B, NAV3, NCK2, NES, NFIB, NFIC, NIT1, NTMT2, NTSR1,
NUDT4, OCIAD2, OPA3, OPTN, OVCH2, OXR1, OXTR, P4HA2, PABPC1L, PADI1, PADI3, PAF1, PAFAH2, PAIP2, PALMD, PARP16, PARP8, PBX3, PCSK5, PDCD4, PDGFRA, PDLIM4, PDRG1, PEA15, PEAR1,
PELI1, PERP, PGLYRP4, PGM2L1, PGPEP1, PHKA1, PHLDA1, PIGN, PIGO, PJVK, PLCG1, PLEK2, PLEKHA3, PLEKHG2, PLEKHM1, PLPP6, PLVAP, PMVK, PNP, PNPO, POLR2M, POR, POU6F1, PPARD, PPP1CA,
PPP1R18, PPP6R1, PRKACA, PRKAG1, PRKD2, PRKRA, PRNP, PSMD13, PTGFRN, PTK7, PTPN1, PTPN22, PTPRA, PTPRE, PTPRS, PYCR2, RAB20, RAB26, RAB3GAP1, RAB5B, RAPH1, RASA1, RASSF3, RAVER2, RCN1,
REM1, RFWD3, RGS3, RHBDF2, RILPL1, RNASE10, RNF128, RTCB, RUNX2, SALL4, SBK1, SCEL, SDCBP2, SEMA3B, SEMA3D, SEMA4D, SEMA7A, SEPTIN9, SERINC2, SERP1, SGMS1, SGMS2, SHB, SHC1, SHC4,
SHROOM3, SKI, SLC16A11, SLC17A9, SLC1A1, SLC25A25, SLC25A29, SLC26A2, SLC27A4, SLC28A3, SLC29A4, SLC38A10, SLC45A3, SLC4A4, SLC7A1, SLC7A11, SLC7A5, SLC7A8, SLCO4C1, SLTM, SMIM3, SNX18, SNX2, SNX30, SOX13,
SPARC, SPATS2, SPINK13, SPRED1, SPRED2, SPRED3, SPRY1, SRD5A1, SSTR1, ST3GAL1, ST3GAL2, ST6GALNAC2, ST6GALNAC4, STEAP4, STEEP1, STING1, STRADB, STT3B, SYNE1, SYNGR3, SYNJ2, SYTL1, SYTL4, TBC1D22A, TBC1D2B,
TBC1D8B, TBPL1, TCEA3, TCF7L1, TCN2, TCP11L2, TEAD2, TENM4, TGFB1, TIGD2, TM9SF1, TM9SF3, TMBIM6, TMEM150C, TMEM154, TMEM164, TMEM53, TMEM62, TMEM63A, TMEM94, TMEM97, TMOD3, TNFAIP2, TNFRSF12A, TNFRSF19,
TNFRSF1A, TOM1L2, TP53I11, TPD52L1, TPST2, TRAK2, TRH, TRIB1, TRPM6, TSHZ2, TTC38, TTC7B, TTYH1, TUBA1C, TUBB, TUBB4B, TUSC3, TXN, TYRO3, UBE2G1, UBE2W, UBL3, UGT3A1, VLDLR, VPS37B,
WAC, WAS, WASF2, WDFY2, XKR7, YPEL5, YWHAB, ZAP70, ZDHHC2, ZHX1, ZHX3, ZMAT4

Set: GSE247764_0_v_2_nell2_mouse
caput contra wild type epididymis age 12 week old unilateral orchidectomy (contralateral) vs caput nell2 ko / epididymis age 14 week old (RummaGEO, )
Study: GSE247764
Link: https://rummageo.com/term-search?q=GSE247764
